# Pink1 KO mouse GSE60413 sample 2271

Organism: Mus musculus
Source: Enrichr library Gene Perturbations from GEO
Set type: genes differentially expressed after knockdown, knockout, mutation or overexpression of the named gene
Resource: http://www.ncbi.nlm.nih.gov/geo/

Up-regulated or higher (266):
2010001K21Rik, Clec2e, Cldn5, Pced1b, Eppk1, Gh, Mutyh, E130102C15Rik, AW112010, Slc25a31, Col8a2, Igtp, Mcpt2, Rimbp3, Ca9, Slc15a2, Pomc, Jchain, Traf3, Il4, Npr1, 4930483J18Rik, Ngp, Gcm1, Gpr15lg,
Desi2, AI662501, Apcs, Sstr1, Xlr4c, D1Ertd259e, Wnt2, Irgm2, Lce3f, Dcst1, Frs3os, GM3388, 9130008F23Rik, S100a9, Mirlet7b, P2ry13, 2310040G07Rik, Eva1a, Bnipl, C77406, 2700012I20Rik, Mogat1, Nudt2, Mzb1, Ccr8,
Tgtp1, Snx31, Rnf39, 4933427J07Rik, Wfdc6a, Tnni3, Ly6g6d, Aqp8, Spata46, Tia1, Gm17597, Gm2164, Tex46, Rgs14, Guca1a, Rab19, Prcd, Rec8, Tceanc, Shbg, 1700040G22Rik, Odad2, H2-Q7, Kctd16, 9430064I24Rik,
Mdrl, Ankrd33, Gm2897, Klra1, Kcnn3, C80120, Stk32c, Ribc1, S100a8, 1110020A21Rik, A730054J21Rik, Ccdc13, Foxi1, 4432414F05Rik, Mtnap1, Hs3st4, 2310068J16Rik, Vmn1r148, Mtm1, 4930505M18Rik, Myog, Spag8, Prl, Kplce, E130002L11Rik,
Efhc1, Slamf7, Eif2s1, 4633402D09Rik, Sertad1, C230007H23Rik, Nxph3, Galr1, Zc2hc1b, Neto1, Kif26b, 4930532J02Rik, Rad51, LOC269472, Arhgef39, Pth2r, Garin1b, Gbp10, Sgms2, Lypd2, Gm6682, Cfap144, 2310030G06Rik, Zfp600, Aldh1a7,
Spmip6, Sox18, Tlr1, Mtnr1a, Lrg1, 5730493B19Rik, Ms4a18, Bcl2a1a, U90926, GM9306, 6330405D24Rik, Penk, Adrb1, LOC100039111, Cnmd, Pole4, Kcnj13, Clec4f, C2cd4b, Clic1, Gm7367, Cd72, Lpl, Klhl6, Ang2,
Cox7b2, Tbx1, AA386476, 4930463O16Rik, Ifna9, Bcl2a1d, Glo1, Upb1, Rab3b, Grp, Zfp39, Slc15a3, Cd33, Bank1, Defb10, Plpp4, 1700003E16Rik, Pxylp1, D1Ertd75e, Ap1g2, Igh-VJ558, 4930500F04Rik, Dguok, Best1, Sh2d6,
Zp1, C130081A10Rik, Mtfr2, Cyp2b13, Isy1, Slfn5os, Brd10, Bdh2, Kcne2, Nlrc3, Mlip, 6530409C15Rik, 2900073C17Rik, Igkv6-23, Rasgrp4, Rsph10b, Npm3-ps1, Prg4, Gsc2, A030005L19Rik, Ube2d-ps, Clic3, Dnai1, Cyp1a2, Ccdc3,
Psg17, Lamc3, Mir100hg, Patl2, Cxcl17, Eaf2, Icam4, Fbxl13, Tlr9, Phxr1, 0710001D07Rik, Ctse, Htr2c, Npy4r, Nr0b2, Cbr3, Zdhhc22, Cga, Chit1, Pla2g10, Zfhx2, AI451250, Itpkb, Cpsf4l, Sprr2k,
Gm4117, Snx20, Clic6, Erdr1x, Prr32, BC030500, Slc37a2, Lpcat2, 1600012P17Rik, Rapgefl1, 4930512H18Rik, Mblac1, Cntn5, D330022H12Rik, Fshb, Vip, Calcr, Slc7a3, Cd69, Krt75, D1Ertd83e, Atp10d, Fpr2, 2810430I11Rik, Zfp867,
Galntl6, Igkv8-30, Il20rb, Tmem132d, Hmgcl, Lman1l, Cngb1, E030042O20Rik, Ctrb1, Folr1, Pou3f1, Prdm1, C77798, Mmp2, Xlr3b, A130019P10Rik

Down-regulated or lower (334):
130004C03, 1700021N20Rik, 1700102P08Rik, 2610007B07Rik, 2610028L16Rik, 2610306M01Rik, 2810002D19Rik, 2900064B18Rik, 3021401N23Rik, 3110047M12Rik, 3110080E11Rik, 3632454L22Rik, 3930401B19Rik, 4633401B06Rik, 4921515E04Rik, 4930432N10Rik, 4930444A19Rik, 4930470H14Rik, 4930540M05Rik, 4930554H23Rik, 4933428G20Rik, 4933433G08Rik, 5430416G10Rik, 5730409L17Rik, 5730411F24Rik,
5830400J07Rik, 5930405F01Rik, 5930409G06Rik, 6030422H21Rik, 6330418B08Rik, 6720407P12Rik, 7630403G23Rik, 8030445P17Rik, 8430436C05RIK, 9130004J05Rik, 9130009I01Rik, 9430011C21Rik, 9430041J12Rik, 9530019H20Rik, 9630019E01Rik, A030001D20Rik, A030007N12Rik, A130004G11Rik, A130078K24Rik, A230055J12RIK, A230056J06Rik, A230061C15Rik, A330076H08Rik, A630035D09Rik, A630057N01Rik,
A730009E18Rik, A730059M13Rik, A830010M09Rik, AA408213, Adrb2, AI314760, Alas2, Aldh1l2, Alg13, Amy2a4, Angptl3, Anxa4, Ap1s3, Apold1, Asb14, Atp2b4, Atp4a, AU018740, B130052P14Rik, B430007K19RIK, B830008J18RIK, B830012L14Rik, B930012P20Rik, BB086117, BB166591,
BC022687, BC025933, Bcas2, Bend5, Bend7, C030007I01Rik, C030023E24Rik, C630001G18Rik, C79999, C80258, C80998, Catspere2, Ccdc117, Ccdc25, Ccdc59, Ccl11, Ccl27al, Ccl27b, Ccnb2, Cd2, Cd52, Cd99, Cdc23, Cdcp3, Cdh7,
Cdkn2aip, Cebpd, Cep83os, Chtf18, Cib3, Cldn8, Clip2, Clta, Col6a3, Coq10b, Cpeb2, Cped1, Crct1, Cripto, Cst12, Ctla2b, D030020J04Rik, D130043K22Rik, D130062J21Rik, D15Ertd509e, D230019N24Rik, D2Ertd173e, D530014G21Rik, D5Ertd121e, D5Ertd255e,
D5Ertd798e, D7Ertd443e, D830016K09Rik, D930002L09Rik, D930028M14Rik, Dcaf8l, Ddit3, Ddit4, Dhdh, Dleu2, Dlg4, Dlx1as, Dnajb1, Dusp1, Dusp4, Dusp5, E330012B07Rik, Ehbp1l1, Emid1, Eomes, Etnk1, Etv5, Evpl, Ext1, Extl1,
Fos, Fosb, Fosl2, Foxp1, Frrs1l, Fxyd5, Fxyd7, G730013B05Rik, Gimap1, Gjb1, Gm10699, Gm12669, Gm14743, Gm15472, GM19651, GM20066, Gm2223, Gm3892, Gm4787, Gm5083, Gm5485, Gm8203, Gm9054, Golm2, Gpr137c,
Gpr3, Grin2a, Gtf2f2, Gucy1a2, Hal, Hba-a1, Hbb-b1, Hbb-b2, Higd1c, Hk2, Hmcn1, Hmgb1, Hnrnpr, Hnrnpu, Homer1, Hpse, Hsp90b1, Hspa1a, Hspa1b, Hspa8, Hsph1, Icam2, Idi1, Ido2, Ifrd1,
Igfbp3, Il33, Il34, Irak1bp1, Irf2bp2, Kcnk12, Kcnmb2, Kctd15, Kctd16, Kif20a, Klf2, Klf4, Klk1b7-ps, Lamp5, Lgi4, Lipk, LOC100040601, LOC100504348, LOC100505026, LOC552882, Lrif1, Lrrc27, Lrrc4b, Macc1, Manf,
Masp2, Matk, Mcf2, Med9os, Mettl5os, Mid1, Mir670hg, Mog, Mrln, Msh4, Mt1, Mtss2, Muc15, Mup7, Myoz3, Nanog, Nfu1, Ninl, Npas4, Nr4a1, Nr4a2, Nr4a3, Ntf3, Ogdh, Olfm4,
Otx1, Parg, Pate6, Pax4, Pcdhb11, Pcdhb18, Pcsk1, Pdk4, Pemt, Per1, Pglyrp2, Phex, Phlda1, Pink1, Pla2g3, Plscr2, Ccn3, Pou5f1, Ppfia2, Ppid, Prkaa1, Prox1, Prss56, Pygl, Qser1,
Qtrt2, Rab40c, Rbm11, Rbm3, Rgma, Rnf38, Rnpc3, Rps15a-ps6, Rwdd3, Scgb3a2, Sema4f, Serinc5, Serpinb11, Siah1b, Siah2, Slc16a7, Slc18a2, Slc1a1, Slc35d3, Slc45a3, Sowaha, Spata31f1b, Srsf10, Stac, Stmn1,
Strip2, Syt16, Syt5, Sytl2, Tas2r119, Tbx6, Tdpoz1, Tent5c, Thbs3, Tinag, Tm6sf2, Tmem123, Tnfaip6, Tnfrsf25, Tpm2, Tpm4, Trim13, Trim59, Trim66, Tubb2a-ps2, Tyro3, Usp38, Wif1, Yars2, Zfp1006,
Zfp180, Zfp385c, Zfp456, Zfp458, Zfp568, Zfp58, Zfp65, Zfp869, Zfyve16

Study: GSE60413
